LJP009 MCF7 24H-SYK-inhibitor-10
Homo sapiens, Enrichr library LINCS L1000 Chem Pert

Set type: genes differentially expressed after treatment with a drug or compound
Resource: https://clue.io/

Up-regulated or higher (66):
- AHCYL1 (adenosylhomocysteinase like 1)
- AREG (amphiregulin)
- ATF3 (activating transcription factor 3)
- BHLHE40 (basic helix-loop-helix family member e40)
- BIRC3 (baculoviral IAP repeat containing 3)
- CCND2 (cyclin D2)
- CD59 (CD59 molecule (CD59 blood group))
- CDKN1A (cyclin dependent kinase inhibitor 1A)
- CERS6 (ceramide synthase 6)
- CXCL8 (C-X-C motif chemokine ligand 8)
- DLG5 (discs large MAGUK scaffold protein 5)
- DSP (desmoplakin)
- DUSP5 (dual specificity phosphatase 5)
- EMP1 (epithelial membrane protein 1)
- FAM30A (family with sequence similarity 30 member A)
- FOLR1 (folate receptor alpha)
- FOSL1 (FOS like 1, AP-1 transcription factor subunit)
- GATA3 (GATA binding protein 3)
- GBP1 (guanylate binding protein 1)
- GCLC (glutamate-cysteine ligase catalytic subunit)
- GDF15 (growth differentiation factor 15)
- GFUS (GDP-L-fucose synthase)
- GREB1 (growth regulating estrogen receptor binding 1)
- HLA-DQA1 (major histocompatibility complex, class II, DQ alpha 1)
- HMOX1 (heme oxygenase 1)
- IER5 (immediate early response 5)
- IFI16 (interferon gamma inducible protein 16)
- IFI27 (interferon alpha inducible protein 27)
- IL6ST (interleukin 6 cytokine family signal transducer)
- ITGA6 (integrin subunit alpha 6)
- LAPTM5 (lysosomal protein transmembrane 5)
- MAFF (MAF bZIP transcription factor F)
- MFAP5 (microfibril associated protein 5)
- MME (membrane metalloendopeptidase)
- MMP7 (matrix metallopeptidase 7)
- MYC (MYC proto-oncogene, bHLH transcription factor)
- NCAM1 (neural cell adhesion molecule 1)
- NFKBIA (NFKB inhibitor alpha)
- NTRK2 (neurotrophic receptor tyrosine kinase 2)
- P4HTM (prolyl 4-hydroxylase, transmembrane)
- PALLD (palladin, cytoskeletal associated protein)
- PEG3 (paternally expressed 3)
- PLAC8 (placenta associated 8)
- PRR7 (proline rich 7, synaptic)
- RBMS1 (RNA binding motif single stranded interacting protein 1)
- RPS4Y1 (ribosomal protein S4 Y-linked 1)
- RSAD2 (radical S-adenosyl methionine domain containing 2)
- RUNX3 (RUNX family transcription factor 3)
- SAT1 (spermidine/spermine N1-acetyltransferase 1)
- SELENOP (selenoprotein P)
- SLC2A3 (solute carrier family 2 member 3)
- SLC6A8 (solute carrier family 6 member 8)
- SMAD3 (SMAD family member 3)
- SQSTM1 (sequestosome 1)
- STAT1 (signal transducer and activator of transcription 1)
- SYNJ2 (synaptojanin 2)
- TAP1 (transporter 1, ATP binding cassette subfamily B member)
- TCAF1 (TRPM8 channel associated factor 1)
- TFF1 (trefoil factor 1)
- TIGAR (TP53 induced glycolysis regulatory phosphatase)
- TM9SF3 (transmembrane 9 superfamily member 3)
- TNFRSF10B (TNF receptor superfamily member 10b)
- TNFSF4 (TNF superfamily member 4)
- TXNL4B (thioredoxin like 4B)
- WFS1 (wolframin ER transmembrane glycoprotein)
- ZMAT3 (zinc finger matrin-type 3)

Down-regulated or lower (105):
ABCA8, ACAT1, ADI1, AHR, AKR1C3, ALDH7A1, ANP32E, ANXA1, ATF5, ATP5F1C, BBOX1, BDH1, C2CD5, CARHSP1, CCNA2, CD200, CD24, CDC20, CDC25B, CDK1, CDKN3, CEACAM6, CENPU, CFH, CLEC11A,
COL5A2, CTSH, CXCL12, DBI, DCK, DPYSL2, DSG2, ELOVL6, ENPP2, FABP7, GALC, GGH, GINS2, GNE, GTF2A2, H2AZ2, H4C3, HAL, HMGB3, HPGD, HPRT1, HSD17B2, IDH2, IGHM, IGL,
IMPA2, JCHAIN, LMNB1, LRRC17, LXN, MAL, NAT1, NDUFB6, NFIB, NID1, NREP, NUAK1, PAPSS2, PARP2, PCLAF, PCNA, PDIA3, PFN2, PLK1, POLE2, PPIB, PPP1R3C, PSIP1, PXMP2, RAPGEF5,
RARRES2, REEP5, RHOBTB3, RPA3, RPL39L, S100A9, SEPHS1, SKP1, SLC24A3, SLC2A6, SLPI, SMPDL3A, SNRPB, SNRPG, SORL1, STMN1, SYNGR1, TAGLN, TBX2, THBS2, TIMM8B, TMEM47, TMT1A, TPSAB1, TPSB2,
TSPAN13, TSPAN6, TUSC3, UBE2C, VCAN
